# CPC006 SW948 6H-methylene blue-10.0

Organism: Homo sapiens
Source: Enrichr library LINCS L1000 Chem Pert
Set type: genes differentially expressed after treatment with a drug or compound
Resource: https://clue.io/

Up-regulated or higher (59):
- AASS (aminoadipate-semialdehyde synthase)
- ACTL6B (actin like 6B)
- ADAM23 (ADAM metallopeptidase domain 23)
- ADCY2 (adenylate cyclase 2)
- AKT1 (AKT serine/threonine kinase 1)
- AMDHD2 (amidohydrolase domain containing 2)
- APOE (apolipoprotein E)
- APOOL (apolipoprotein O like)
- ATP2A3 (ATPase sarcoplasmic/endoplasmic reticulum Ca2+ transporting 3)
- B3GNT1
- C11orf71 (chromosome 11 open reading frame 71)
- CARMIL1 (capping protein regulator and myosin 1 linker 1)
- CCDC91 (coiled-coil domain containing 91)
- CCKAR (cholecystokinin A receptor)
- CCND2 (cyclin D2)
- CDC40 (cell division cycle 40)
- CEP85 (centrosomal protein 85)
- CEP97 (centrosomal protein 97)
- COX7A2 (cytochrome c oxidase subunit 7A2)
- COX7B (cytochrome c oxidase subunit 7B)
- CREB1 (cAMP responsive element binding protein 1)
- CREB3L1 (cAMP responsive element binding protein 3 like 1)
- DDIT4 (DNA damage inducible transcript 4)
- DSG2 (desmoglein 2)
- ERGIC3 (ERGIC and golgi 3)
- FAM149B1 (family with sequence similarity 149 member B1)
- FBXO11 (F-box protein 11)
- HNRNPDL (heterogeneous nuclear ribonucleoprotein D like)
- HTR5A (5-hydroxytryptamine receptor 5A)
- HUS1 (HUS1 checkpoint clamp component)
- IFI44L (interferon induced protein 44 like)
- IL22RA1 (interleukin 22 receptor subunit alpha 1)
- IL6ST (interleukin 6 cytokine family signal transducer)
- KBTBD11 (kelch repeat and BTB domain containing 11)
- KCND3 (potassium voltage-gated channel subfamily D member 3)
- KCNK5 (potassium two pore domain channel subfamily K member 5)
- KDM4A (lysine demethylase 4A)
- KNG1 (kininogen 1)
- KNL1 (kinetochore scaffold 1)
- KRT31 (keratin 31)
- LAP3 (leucine aminopeptidase 3)
- MYLK (myosin light chain kinase)
- MYO1F (myosin IF)
- NOTCH1 (notch receptor 1)
- NPAS2 (neuronal PAS domain protein 2)
- NRG1 (neuregulin 1)
- OR10J1 (olfactory receptor family 10 subfamily J member 1)
- PRCP (prolylcarboxypeptidase)
- PTK2B (protein tyrosine kinase 2 beta)
- PTPN21 (protein tyrosine phosphatase non-receptor type 21)
- SH3BP5 (SH3 domain binding protein 5)
- SULT1E1 (sulfotransferase family 1E member 1)
- SYNGR3 (synaptogyrin 3)
- TM4SF1 (transmembrane 4 L six family member 1)
- UBQLN2 (ubiquilin 2)
- UTP14A (UTP14A small subunit processome component)
- VAV3 (vav guanine nucleotide exchange factor 3)
- ZNF821 (zinc finger protein 821)
- ZNF83 (zinc finger protein 83)

Down-regulated or lower (53):
ABCF3 ADAMTS2 ADK AP3S2 API5 AQP1 ATG3 ATXN7L1 BFSP1 C11orf58 C5 CACNB1 CAPRIN1 CASK CCNL2 CD84 CHPT1 CLIC1 CLUL1 CRB1 CSF1 CTTN CYB5B DAXX DNPH1
DOCK9 EHD1 EMC7 EPHX2 ERBB3 FEV GNA14 GREM2 HSPA1A ICMT LSR MFNG NALF2 NR2C2 NR2E1 NRAS OXA1L OXCT1 PFKL PHKB PKLR POP4 PYCR1 REEP4 RETREG2
SKP1 SOX11 STAT5B
